dobutamine-1589
Homo sapiens, Harmonizome dataset CMAP Signatures of Differentially Expressed Genes for Small Molecules

Set type: small molecule perturbation
Association: gene-small molecule associations by differential expression of gene following small molecule perturbation
Measurement: gene expression by microarray

Increased expression (99):
- CNTNAP1 (contactin associated protein 1)
- WSB1 (WD repeat and SOCS box containing 1)
- SEL1L3 (SEL1L family member 3)
- GIMAP5 (GTPase, IMAP family member 5)
- SPN (sialophorin)
- MXRA8 (matrix remodeling associated 8)
- SCYL3 (SCY1 like pseudokinase 3)
- PLPP1 (phospholipid phosphatase 1)
- KIFAP3 (kinesin associated protein 3)
- ATP9B (ATPase phospholipid transporting 9B)
- THTPA (thiamine triphosphatase)
- OAS1 (2'-5'-oligoadenylate synthetase 1)
- VPS26C (VPS26 endosomal protein sorting factor C)
- SDC2 (syndecan 2)
- CACNA2D3 (calcium voltage-gated channel auxiliary subunit alpha2delta 3)
- AXL (AXL receptor tyrosine kinase)
- ZFYVE9 (zinc finger FYVE-type containing 9)
- RABIF (RAB interacting factor)
- RECK (reversion inducing cysteine rich protein with kazal motifs)
- MBNL2 (muscleblind like splicing regulator 2)
- AMBRA1 (autophagy and beclin 1 regulator 1)
- PVR (PVR cell adhesion molecule)
- GPR183 (G protein-coupled receptor 183)
- FTH1P5 (ferritin heavy chain 1 pseudogene 5)
- TRIM26 (tripartite motif containing 26)
- EPB41L3 (erythrocyte membrane protein band 4.1 like 3)
- RASGRP2 (RAS guanyl releasing protein 2)
- IL1RN (interleukin 1 receptor antagonist)
- ICAM1 (intercellular adhesion molecule 1)
- DDAH2 (DDAH family member 2, ADMA-independent)
- IGSF6 (immunoglobulin superfamily member 6)
- SH2D2A (SH2 domain containing 2A)
- PIGZ (phosphatidylinositol glycan anchor biosynthesis class Z (Gwada blood group))
- FTH1 (ferritin heavy chain 1)
- RNASE1 (ribonuclease A family member 1, pancreatic)
- SF3A2 (splicing factor 3a subunit 2)
- PTGS1 (prostaglandin-endoperoxide synthase 1)
- PPP1R16B (protein phosphatase 1 regulatory subunit 16B)
- MST1 (macrophage stimulating 1)
- PPP1CB (protein phosphatase 1 catalytic subunit beta)
- ITGAV (integrin subunit alpha V)
- EGR3 (early growth response 3)
- DOCK5 (dedicator of cytokinesis 5)
- CD86 (CD86 molecule)
- NR4A2 (nuclear receptor subfamily 4 group A member 2)
- SLC16A10 (solute carrier family 16 member 10)
- FPR2 (formyl peptide receptor 2)
- GPR21 (G protein-coupled receptor 21)
- NQO2 (N-ribosyldihydronicotinamide:quinone dehydrogenase 2)
- FCGR2C (Fc gamma receptor IIc (gene/pseudogene))
- ISG15 (ISG15 ubiquitin like modifier)
- ZNF443 (zinc finger protein 443)
- MT1E (metallothionein 1E)
- SMAD7 (SMAD family member 7)
- EIF4G3 (eukaryotic translation initiation factor 4 gamma 3)
- FCGR2A (Fc gamma receptor IIa)
- BMP7 (bone morphogenetic protein 7)
- FLRT2 (fibronectin leucine rich transmembrane protein 2)
- TIMP1 (TIMP metallopeptidase inhibitor 1)
- FAM76A (family with sequence similarity 76 member A)
- CDCA3 (cell division cycle associated 3)
- HFE (homeostatic iron regulator)
- SMOX (spermine oxidase)
- IL24 (interleukin 24)
- MT1HL1 (metallothionein 1H like 1)
- PAQR3 (progestin and adipoQ receptor family member 3)
- TULP3 (TUB like protein 3)
- ETV5 (ETS variant transcription factor 5)
- SNX11 (sorting nexin 11)
- FPR1 (formyl peptide receptor 1)
- IL1B (interleukin 1 beta)
- BPNT2 (3'(2'), 5'-bisphosphate nucleotidase 2)
- RGS13 (regulator of G protein signaling 13)
- PADI2 (peptidyl arginine deiminase 2)
- GPR137 (G protein-coupled receptor 137)
- RNF19B (ring finger protein 19B)
- NELL2 (neural EGFL like 2)
- GPNMB (glycoprotein nmb)
- PLSCR1 (phospholipid scramblase 1)
- SIDT2 (SID1 transmembrane family member 2)
- SIGLEC7 (sialic acid binding Ig like lectin 7)
- OR7E156P (olfactory receptor family 7 subfamily E member 156 pseudogene)
- SLC11A1 (solute carrier family 11 member 1)
- EGR2 (early growth response 2)
- NT5E (5'-nucleotidase ecto)
- MX2 (MX dynamin like GTPase 2)
- GLI3 (GLI family zinc finger 3)
- ERCC4 (ERCC excision repair 4, endonuclease catalytic subunit)
- MT1H (metallothionein 1H)
- H2BC6 (H2B clustered histone 6)
- CD38 (CD38 molecule)
- CIZ1 (CDKN1A interacting zinc finger protein 1)
- ELF4 (E74 like ETS transcription factor 4)
- GRK6 (G protein-coupled receptor kinase 6)
- RWDD3 (RWD domain containing 3)
- BPI (bactericidal permeability increasing protein)
- RELB (RELB proto-oncogene, NF-kB subunit)
- IFITM1 (interferon induced transmembrane protein 1)
- IER3 (immediate early response 3)

Decreased expression (99):
AAR2, ABT1, ACP2, ACYP1, ADGRA2, AHCTF1, BCCIP, BCL2L14, BYSL, C8orf33, CCNA1, CDK7, CHRNA6, CHST10, CHST12, CLPB, CORO2A, CPNE1, CTDP1, DAAM1, DIP2A, DOLK, EIF4EBP1, ELANE, ERCC2,
ETV6, EXOSC5, FLT3, FPGS, GEMIN6, GOT1, GPATCH3, GPR27, GRM6, GSTCD, GTF2H3, HAL, HSPA4L, HSPB1, HSPBP1, IFITM3, IKZF5, INO80D, KCNN2, KMT5A, LAMP5, LAS1L, LIAS, LONRF3, LRP3,
LSM7, MAK16, MATK, MCM3AP-AS1, MGAT1, MOSPD3, MRPL12, MRPS34, MYBBP1A, NABP2, NME3, NUP93, OR1D2, PANK4, PCOLCE2, PES1, PITPNM1, PRRG1, PRTN3, PSAT1, PTPRCAP, PUM3, PUS1, PWP2, RAB3IL1,
RFPL3, RPS21, RRP7A, RRP9, RUVBL1, SAC3D1, SLC1A5, SLC25A28, SLC35C1, SLC39A4, SLC39A7, SLIRP, SOHLH2, STK25, SYNGR2, TFB2M, THAP7, TIMM44, TMEM33, TRPM2, TTC4, UTP6, WDR18, WDR46
